Organism: Homo sapiens
Source: Harmonizome dataset CM4AI KOLF21J CRISPRi Gene Perturbation Atlas
Set type: gene perturbation
Association: gene-gene perturbation associations by differential expression of gene A following perturbation of gene B
Measurement: gene expression by RNA-seq

Increased expression (230):
FBXL8, BRINP3, ARSI, HAS1, DRP2, SHISA7, LCN12, GLRA3, KIAA2012, TREML2, NAA11, KCNRG, TAL2, OR5B12, NPPC, TM4SF1, RUNDC3B, LRRC56, HBA1, KCNJ9, CD300A, NFAM1, MFAP4, ACOT12, TSHZ1,
FGF8, CCDC83, RNASE1, ST8SIA4, SOST, G6PC2, NFE2, CD38, PITX2, MNX1, CNTN2, NR4A2, CPLX1, RSPH1, TMC2, ATG4A, THEMIS, PRR22, ABCA4, SLC22A7, GAD2, SLC10A6, OR6B1, CIMIP2A, MLN,
IMPG1, TRPA1, OSTN, PCDHGC3, BEST3, ASIC3, ASIC4, CLDN23, SLC9A2, FMO2, SPRR2A, CPNE8-AS1, CLEC20A, CFAP299, JHY, RTL9, GUCY1A1, DERPC, NIBAN3, HAO2, ALX4, RNF113B, HSPB6, ELAVL4, FAM3B,
RAET1E, USH1G, TSSK4, GPR75, UPK3B, IL4I1, C1orf52, C1orf53, COX7A1, ACOT1, CYP3A4, IDO2, OR51B5, CHRD, NXPE1, LTBP2, GGT5, GDA, OAS3, GABRB2, AKR7L, IRX5, CRHR1, C11orf16, POU2AF1,
FAM209A, ODF1, PCDHGA2, COX7B2, OR52K1, VWA3A, IL1A, PDZRN4, LAIR1, SCT, OR56A1, CERS3, CST1, GPR12, UBQLNL, C11orf97, PCP2, TIGD3, SERPINB8, MAP3K19, PLA1A, C8orf89, NAT2, KLHDC1, ADCY4,
OTP, GPRC6A, ARHGAP40, SMPD1, C22orf31, TEX29, GOLGA8T, TYR, RIBC1, PCDHA11, TTC16, MORN5, DMRT1, NTN5, PENK, CA5A, CISH, BCL2L15, DCT, PHACTR3, SLC13A2, KRT15, FCN3, LY6G5C, CSPG4,
DGAT2, CD8B, TRPM2, ASAH2, TMEM86B, PPEF1, ACTR3C, SCN3A, PSORS1C1, PRAM1, RAB3IL1, SDSL, PPP1R3A, KIF4B, CDCP2, GPR17, CCL28, PMP2, TCN1, PGM5, PHOSPHO1, TSPAN32, SSX3, PF4V1, GABRD,
PDCD6, PANK4, MAP1LC3B2, RABGGTA, RSU1, JMJD1C, ATP6V1A, ZNF296, H1-10, E2F4, WDR89, PSKH1, PRKD1, MTNAP1, GAL, TMEM238, SAP30L, CLIC4, GJA5, CAPN10, MFSD6L, PAPPA2, FRAT1, CXCR2, GID4,
MCF2L, LCK, GOLGA8H, GABRA2, FMO1, NOVA1, TIGD4, KCNN2, ZNF79, PUS1, SLC30A6, SCAMP5, USP53, NRIP3, CUL1, E2F7, CC2D1A, LASP1, ZFP36, RRP12, PRKX, CP, MUC3A, NUDT17, SIRT5,
UBE2Q1, GPR75-ASB3, RTRAF, RAB11FIP2, ZKSCAN8

Decreased expression (121):
THSD8, GFRA3, ZBTB41, PROB1, TRIL, KCNMB1, RAPSN, YY2, NRSN1, VPREB3, CD101, NLRP7, CACNA2D4, ACTG2, ZNF10, INSYN1, H4C12, CPLANE2, ABCC11, MASP1, C6orf118, MYH15, CXCL14, SERTAD1, IRF7,
FPR3, ZNF582, SLC14A1, CIMAP2, MPV17L2, SLCO2A1, BEAN1, HPD, CD200R1, ADAM8, SDR42E1, ERICH6B, GSDMA, DAPL1, SLC14A2, TMEM106A, ST7, TTC23L, INTS3, ABCC1, SPINK8, PDGFB, ZNF415, FBXO32, EMC2,
PARS2, PAQR3, LSM11, ULK2, HOOK2, ATP6V1C1, TCF20, ITGA3, ARHGAP32, BECN1, ARL9, CD247, DNAJC12, ARSL, KCNH1, ADCY7, MT1X, ICA1L, RNPEPL1, ZNF600, PCNP, SMIM1, RBKS, TCF24, SATL1,
PJVK, COPB1, DPH6, ZNF211, CRMP1, JAM3, FZD2, AMIGO2, SSUH2, CD200, RADIL, TLN1, JMJD6, TBL2, PLAT, TSLIG3C, PCDHA4, LOC122455342, POLR2C, CYB561D2, KLF15, STOX1, TNFRSF1B, FIBCD1, TBC1D15,
CA14, TMX1, TMEM67, MLKL, ZNF510, ASB6, EXOSC4, PRSS16, DRG2, NMNAT2, ELP3, PYGO2, FLT4, ASPH, ANAPC13, HECTD4, ANKRD36B, RFTN2, STEEP1, CLVS2, AMPD2

Gene set: WIPF3
WAS/WASL interacting protein family, member 3.  (NCBI Entrez Gene Database, 644150)
